Gene set: BRD-K08109215_I-BET_HEPG2_24_h_1.11_um
Species: Homo sapiens
Database: Harmonizome dataset LINCS L1000 CMAP Signatures of Differentially Expressed Genes for Small Molecules
Set type: small molecule perturbation
Association: gene-small molecule associations by differential expression of gene following small molecule perturbation
Measurement: gene expression by L1000 assay

Increased expression (52):
TPM2 PALLD BNIP3L FEZ2 ACTB MAF SERPINB9 SEPTIN10 TMEM176B POLG2 DNAJC6 PLA2G7 LYPD1 HDAC9 CALM1 EGR1 CDC42 SOCS2 SPOCK1 FADS3 PDGFRA HNMT CHRDL1 PNMA1 ZBTB35
TXNIP MTSS1 GMPR RRAS2 DUSP6 MAGEB2 FUCA1 MAFF 1060P11.3 CYCS AMIGO2 NEFH RARRES1 IFI27 CREG1 PIM1 CLU AKAP12 ICAM1 FNTA RTN1 ADAMDEC1 TUBA1A TUBB2A NFIB
ACSL3 EGR3

Decreased expression (63):
SPRR2B NETO2 SPRR1B EDN1 COL15A1 TYMS SLCO4A1 CA12 EPCAM S100A9 ARG1 TMEM109 COL6A2 LEF1 HCAR3 COL1A1 BDH1 SFRP1 SOX4 MTA1 F5 C1R ANXA3 PAICS CEACAM5
CEACAM6 COCH KRT6A KRT6B FGG ICAM3 HSPA2 COL6A1 HDDC2 PLVAP PLK2 S100A12 HDGFL3 MGP SPRR1A HMOX1 SERPINA1 COXFA4L2 PERP FABP5 SLC39A14 AEBP1 BEX4 AUTS2 RGCC
SORBS3 MAL PRKCH IGKC TMEM45A PCOLCE IGHD IGHM CADM1 SLPI SORD TCN1 SPP1
